Gene set: Mitochondrion-specific Gene Module M5 From Mouse Brain PMID20616000
Species: Homo sapiens
Database: Enrichr library HDSigDB Human 2021
Study: PMID:20616000
Set type: gene signatures collected for Huntington's disease research
Resource: https://www.hdinhd.org/

Genes (111):
- CDK5 (cyclin dependent kinase 5)
- CORO1B (coronin 1B)
- ATRAID (all-trans retinoic acid induced differentiation factor)
- PARD6A (par-6 family cell polarity regulator alpha)
- PFN1 (profilin 1)
- CTSF (cathepsin F)
- TCEA2 (transcription elongation factor A2)
- PNOC (prepronociceptin)
- GIPC1 (GIPC PDZ domain containing family member 1)
- EIF3G (eukaryotic translation initiation factor 3 subunit G)
- NANS (N-acetylneuraminate synthase)
- TPGS1 (tubulin polyglutamylase complex subunit 1)
- GLUL (glutamate-ammonia ligase)
- NDUFA9 (NADH:ubiquinone oxidoreductase subunit A9)
- COXFA4 (cytochrome c oxidase associated subunit FA4)
- RPL6 (ribosomal protein L6)
- TSPAN13 (tetraspanin 13)
- RABAC1 (Rab acceptor 1)
- AKR1A1 (aldo-keto reductase family 1 member A1)
- ARL2 (ARF like GTPase 2)
- AAMP (angio associated migratory cell protein)
- CDC37 (cell division cycle 37, HSP90 cochaperone)
- UCHL1 (ubiquitin C-terminal hydrolase L1)
- CUTA (cutA divalent cation tolerance homolog)
- PDE6D (phosphodiesterase 6D)
- TLE5 (TLE family member 5, transcriptional modulator)
- MRPL34 (mitochondrial ribosomal protein L34)
- ZRANB2 (zinc finger RANBP2-type containing 2)
- ECHS1 (enoyl-CoA hydratase, short chain 1)
- EIF3D (eukaryotic translation initiation factor 3 subunit D)
- UBE2M (ubiquitin conjugating enzyme E2 M)
- PSMD7 (proteasome 26S subunit, non-ATPase 7)
- SUPT5H (SPT5 homolog, DSIF elongation factor subunit)
- AKR7A3 (aldo-keto reductase family 7 member A3)
- CCNDBP1 (cyclin D1 binding protein 1)
- EIF4A3 (eukaryotic translation initiation factor 4A3)
- TXNL4A (thioredoxin like 4A)
- FABP3 (fatty acid binding protein 3)
- PARL (presenilin associated rhomboid like)
- CENPB (centromere protein B)
- ARPC4 (actin related protein 2/3 complex subunit 4)
- PCSK2 (proprotein convertase subtilisin/kexin type 2)
- ANAPC2 (anaphase promoting complex subunit 2)
- COPS6 (COP9 signalosome subunit 6)
- NAGK (N-acetylglucosamine kinase)
- NAA11 (N-alpha-acetyltransferase 11, NatA catalytic subunit)
- RPA2 (replication protein A2)
- PSMD4 (proteasome 26S subunit ubiquitin receptor, non-ATPase 4)
- BSG (basigin (Ok blood group))
- DIPK1B (divergent protein kinase domain 1B)
- STUB1 (STIP1 homology and U-box containing protein 1)
- AKR7A2 (aldo-keto reductase family 7 member A2)
- UQCRC1 (ubiquinol-cytochrome c reductase core protein 1)
- SIN3B (SIN3 transcription regulator family member B)
- PSMC3 (proteasome 26S subunit, ATPase 3)
- MRPS34 (mitochondrial ribosomal protein S34)
- TUBG1 (tubulin gamma 1)
- SLC25A11 (solute carrier family 25 member 11)
- TSPAN4 (tetraspanin 4)
- PGD (phosphogluconate dehydrogenase)
- PSMC1 (proteasome 26S subunit, ATPase 1)
- ACTR1B (actin related protein 1B)
- GET3 (guided entry of tail-anchored proteins factor 3, ATPase)
- FDPS (farnesyl diphosphate synthase)
- MVD (mevalonate diphosphate decarboxylase)
- MRPL12 (mitochondrial ribosomal protein L12)
- ECH1 (enoyl-CoA hydratase 1)
- TST (thiosulfate sulfurtransferase)
- PRDX5 (peroxiredoxin 5)
- COMMD4 (COMM domain containing 4)
- ZC3H15 (zinc finger CCCH-type containing 15)
- LIN7B (lin-7 cell polarity scaffold B)
- RNF6 (ring finger protein 6)
- CTSA (cathepsin A)
- SEC13 (SEC13 homolog, nuclear pore and COPII component)
- ASL (argininosuccinate lyase)
- EIF2B5 (eukaryotic translation initiation factor 2B subunit epsilon)
- UNC119 (unc-119 lipid binding chaperone)
- B3GAT3 (beta-1,3-glucuronyltransferase 3)
- PSME1 (proteasome activator subunit 1)
- ARHGDIG (Rho GDP dissociation inhibitor gamma)
- AKR7L (aldo-keto reductase family 7 like (gene/pseudogene))
- NAXE (NAD(P)HX epimerase)
- PSMD2 (proteasome 26S subunit ubiquitin receptor, non-ATPase 2)
- CKS1B (CDC28 protein kinase regulatory subunit 1B)
- DDAH2 (DDAH family member 2, ADMA-independent)
- PSMB2 (proteasome 20S subunit beta 2)
- MAPK8IP1 (mitogen-activated protein kinase 8 interacting protein 1)
- BAX (BCL2 associated X, apoptosis regulator)
- PPP1R14B (protein phosphatase 1 regulatory inhibitor subunit 14B)
- SRI (sorcin)
- APBB1 (amyloid beta precursor protein binding family B member 1)
- TMEM147 (transmembrane protein 147)
- COPE (coat protein complex I subunit epsilon)
- PSMD13 (proteasome 26S subunit, non-ATPase 13)
- PRCC (proline rich mitotic checkpoint control factor)
- SAMM50 (SAMM50 sorting and assembly machinery component)
- ACOT7 (acyl-CoA thioesterase 7)
- ABCF2-H2BK1 (ABCF2-H2BK1 readthrough)
- PIN1 (peptidylprolyl cis/trans isomerase, NIMA-interacting 1)
- EIF6 (eukaryotic translation initiation factor 6)
- RAB4B (RAB4B, member RAS oncogene family)
- BABAM1 (BRISC and BRCA1 A complex member 1)
- DOHH (deoxyhypusine hydroxylase)
- ERGIC3 (ERGIC and golgi 3)
- TEX264 (testis expressed 264, ER-phagy receptor)
- AP2A2 (adaptor related protein complex 2 subunit alpha 2)
- FXYD7 (FXYD domain containing ion transport regulator 7)
- MPDZ (multiple PDZ domain crumbs cell polarity complex component)
- ABCF2 (ATP binding cassette subfamily F member 2)
- EIF3L (eukaryotic translation initiation factor 3 subunit L)
